CPC003 HCC515 24H-cgk 733-10.0
Homo sapiens, Enrichr library LINCS L1000 Chem Pert

Set type: genes differentially expressed after treatment with a drug or compound
Resource: https://clue.io/

Up-regulated or higher (63):
ACAA2 ADCY2 AKR1C2 ALDOB ANP32A ARHGEF3 ASRGL1 ATP6V0E1 BCR BTF3P11 BUB1 C5 CA5BP1 CAPN10 CAV2 CAV3 CCDC25 CCL25 CCR9 CD7 CDH3 CDHR1 CDKN2A CEP76 CNPY3
COPS7A CORT CRBN CRTAP DCAF10 DENND2D DICER1 DNMT3L DTX3 EDEM3 EI24 ERLIN1 ETV2 EZH1 FSCN1 GPC1 GPC4 GTSE1 HLF HSD17B11 HSPH1 HTR5A JPT2 LMO4 PKLR
PLA2G15 PMM2 POLD4 POLE2 PTK2B RTN3 SH3BP5 SYK SYNGR3 TAX1BP1 THAP11 TRIM13 UBQLN2

Down-regulated or lower (210):
TGFBR2, H2BC5, ARL3, CXCL1, APAF1, NTRK2, STAT5B, CREBBP, ETF1, DLX4, ADRB2, ADAMTS7, ARMC8, ALAD, PPP1R13B, EGFR, GATA3, GPX7, ATP8B4, EIF4EBP1, ALOX12B, ANXA3, CLCNKB, CSGALNACT2, BACH1,
DAXX, CRB1, ARHGDIB, TIMM17B, ITGB5, CALR, ATP6V1D, CD47, GFI1B, ANXA5, ZSCAN2, ZSWIM1, LSR, FMO2, CACNA1I, JMJD6, HROB, CD84, DUSP3, ARL1, EED, RPN1, PUF60, ZSCAN18, AMBRA1,
ARAP3, CDC16, CAPRIN1, ALDH6A1, CIAO3, GOLPH3, GMPR2, ZNF862, CORO1A, SACK1E, AMH, CNTLN, CETP, GTF2A1, IL1B, IL27RA, CD164, CDH18, BTN3A1, FBXW4P1, GYG2, ADAM5, CALU, ADCY1, ASB1,
BRD3OS, XBP1, COL10A1, ADGRB3, H2AC6, GPATCH3, DLK2, GUCY1A2, ASTN1, CDKL3, EPHB1, GK, ASB8, LAGE3, GMIP, CYP3A4, TRAM2, AAK1, LRRC41, ACTB, FUT2, RNH1, H2AC8, PSME2, TRAPPC6A,
APOA1, DCAF13, FH, COL4A6, ATP6AP2, CHRNA4, ACTR5, ACTA1, CNOT4, ADAMTS9, GPRASP3, CYP2C9, CAPNS1, HAMP, CSPP1, FGFR2, ETV5, GABRG2, IKBKE, DBN1, FXYD3, CDC42EP3, NENF, DCAKD, RRN3,
HNRNPC, POP4, H2AC4, GDF2, BABAM2, AP4S1, ANKRD12, DNAAF1, AKTIP, FERMT2, CHD9, CDC14A, ATP5MJ, FLAD1, CRISP3, C7, WASF3, PVR, ARMCX5, ISL1, CREBZF, PPWD1, COMT, ZNF83, FRAT2,
ADI1, ZC2HC1C, SATB1, CLEC5A, ACOT13, IARS2, RPL39L, APPBP2, GNB3, ZNF821, GAS7, ADGRA2, ALOX12, DUSP7, CHKB, PTPRC, ELK4, ASNS, ELMO1, ANAPC5, CNN3, CDKL5, FUBP1, DSP, DNAJA2,
FOLH1, CRK, HPCA, WIPF2, KDELR2, PAFAH1B3, AMD1, PCMT1, FGF18, ARHGAP35, HFE, OXCT1, FRAT1, ADCK2, DEGS1, APP, AKR1C1, CYP2D6, COX5B, CASP10, ADGRE3, GML, HOXC4, DOT1L, CES3,
RAB27A, YKT6, COL5A1, SPAG7, HMGCS1, PRKACA, BTD, LAMA3, BCL6, ALOX5
